# resveratrol-1715

Organism: Homo sapiens
Source: Harmonizome dataset CMAP Signatures of Differentially Expressed Genes for Small Molecules
Set type: small molecule perturbation
Association: gene-small molecule associations by differential expression of gene following small molecule perturbation
Measurement: gene expression by microarray

Increased expression (100):
- KLF3 (KLF transcription factor 3)
- GADD45A (growth arrest and DNA damage inducible alpha)
- ZNF557 (zinc finger protein 557)
- FAM168B (family with sequence similarity 168 member B)
- ZNF432 (zinc finger protein 432)
- PCOTH (prostate and testis expressed opposite C1QTNF9B and MIPEP)
- PDIA4 (protein disulfide isomerase family A member 4)
- IQSEC1 (IQ motif and Sec7 domain ArfGEF 1)
- LMAN1 (lectin, mannose binding 1)
- AMBRA1 (autophagy and beclin 1 regulator 1)
- AP1G1 (adaptor related protein complex 1 subunit gamma 1)
- DPH2 (diphthamide biosynthesis 2)
- RET (ret proto-oncogene)
- SOCS2 (suppressor of cytokine signaling 2)
- ATF3 (activating transcription factor 3)
- MST1 (macrophage stimulating 1)
- HCFC1 (host cell factor C1)
- HBEGF (heparin binding EGF like growth factor)
- TRAF1 (TNF receptor associated factor 1)
- PLA2G10 (phospholipase A2 group X)
- FER1L4 (fer-1 like family member 4 (pseudogene))
- PHLDA1 (pleckstrin homology like domain family A member 1)
- LDLRAP1 (low density lipoprotein receptor adaptor protein 1)
- BICDL1 (BICD family like cargo adaptor 1)
- CXCL8 (C-X-C motif chemokine ligand 8)
- GOSR2 (golgi SNAP receptor complex member 2)
- DLK2 (delta like non-canonical Notch ligand 2)
- TPST1 (tyrosylprotein sulfotransferase 1)
- PMAIP1 (phorbol-12-myristate-13-acetate-induced protein 1)
- PCSK1N (proprotein convertase subtilisin/kexin type 1 inhibitor)
- WHR1 (winged helix repair factor 1)
- TMEM161A (transmembrane protein 161A)
- NPY6RP (neuropeptide Y receptor Y6, pseudogene)
- TRIM26 (tripartite motif containing 26)
- SFTPC (surfactant protein C)
- ZSCAN26 (zinc finger and SCAN domain containing 26)
- TRPM3 (transient receptor potential cation channel subfamily M member 3)
- ICAM1 (intercellular adhesion molecule 1)
- RHOB (ras homolog family member B)
- TEX261 (testis expressed 261)
- SLC9A1 (solute carrier family 9 member A1)
- NR4A2 (nuclear receptor subfamily 4 group A member 2)
- SAT1 (spermidine/spermine N1-acetyltransferase 1)
- MYCBP (MYC binding protein)
- PPP1R15A (protein phosphatase 1 regulatory subunit 15A)
- CD69 (CD69 molecule)
- MANF (mesencephalic astrocyte derived neurotrophic factor)
- TLE1 (TLE family member 1, transcriptional corepressor)
- PIK3IP1 (phosphoinositide-3-kinase interacting protein 1)
- ARHGEF11 (Rho guanine nucleotide exchange factor 11)
- CIDEC (cell death inducing DFFA like effector c)
- CDC6 (cell division cycle 6)
- GPR27 (G protein-coupled receptor 27)
- PTK2 (protein tyrosine kinase 2)
- GRB7 (growth factor receptor bound protein 7)
- RELB (RELB proto-oncogene, NF-kB subunit)
- DMAC2 (distal membrane arm assembly component 2)
- LDLR (low density lipoprotein receptor)
- C2CD2L (C2CD2 like)
- LRTM1 (leucine rich repeat transmembrane protein 1)
- MXRA8 (matrix remodeling associated 8)
- METTL13 (methyltransferase 13, eEF1A N-terminus and K55)
- KLF6 (KLF transcription factor 6)
- PAFAH1B3 (platelet activating factor acetylhydrolase 1b catalytic subunit 3)
- HNRNPUL1 (heterogeneous nuclear ribonucleoprotein U like 1)
- CLEC11A (C-type lectin domain containing 11A)
- NRIP1 (nuclear receptor interacting protein 1)
- SQSTM1 (sequestosome 1)
- EGR1 (early growth response 1)
- TCTN1 (tectonic family member 1)
- N4BP2L2 (NEDD4 binding protein 2 like 2)
- GEM (GTP binding protein overexpressed in skeletal muscle)
- CDKN1A (cyclin dependent kinase inhibitor 1A)
- NADK (NAD kinase)
- STARD5 (StAR related lipid transfer domain containing 5)
- KRT6B (keratin 6B)
- SIDT2 (SID1 transmembrane family member 2)
- TBXA2R (thromboxane A2 receptor)
- PTX3 (pentraxin 3)
- ZC3H13 (zinc finger CCCH-type containing 13)
- CRYM (crystallin mu)
- RBM3 (RNA binding motif protein 3)
- DECR2 (2,4-dienoyl-CoA reductase 2)
- SLC5A5 (solute carrier family 5 member 5)
- HCAR3 (hydroxycarboxylic acid receptor 3)
- MAP2K3 (mitogen-activated protein kinase kinase 3)
- GMEB1 (glucocorticoid modulatory element binding protein 1)
- NIPAL2 (NIPA like domain containing 2)
- ZFYVE16 (zinc finger FYVE-type containing 16)
- MOB3B (MOB kinase activator 3B)
- S1PR4 (sphingosine-1-phosphate receptor 4)
- RRBP1 (ribosome binding protein 1)
- RRP12 (ribosomal RNA processing 12 homolog)
- ITGB5 (integrin subunit beta 5)
- CPNE1 (copine 1)
- FGFR1 (fibroblast growth factor receptor 1)
- PTGS2 (prostaglandin-endoperoxide synthase 2)
- THBS3 (thrombospondin 3)
- PRDM11 (PR/SET domain 11)
- HDAC5 (histone deacetylase 5)

Decreased expression (99):
ALPK1, ARHGEF10L, ASPM, BRD9, BUB1B, C11orf68, CCDC91, CCL2, CCNB1, CD82, CD9, CDC20, CDC25B, CDCA3, CENPE, CENPF, CEP85, CIC, CISH, CRBN, CRTAP, CSK, DLGAP5, DNAAF2, E2F8,
ECT2, ERF, EXOC3, FABP5, FAM50B, FCGR2B, FGF4, GPR183, GPRC5C, GRM6, GTF2F2, H1-10, H4C3, HMMR, HSPBP1, ITGAL, KIF11, KIF14, KIF20A, KIF20B, KIF4A, KIFC1, LPAR6, LRP5L, LSP1,
MEIS2, MKNK1, MORC3, MTG1, MYL12B, MYNN, NDC80, NEK2, PARG, PFKFB3, PLK1, PODNL1, POLR1HASP, PPM1G, PRC1, PRMT3, PRPF39, PSMC4, PSRC1, RACGAP1, RCBTB2, RFPL3, RIN1, RP2, RPRD2,
RRN3, SELP, SNX10, SPIN1, SPP1, SUN2, TBL1XR1, TENT5A, TIAM2, TIMM17B, TJP2, TMA16, TMEM123, TMEM38B, TMEM45A, TOP2A, TOPORS, TTK, UBE2C, UBE2E3, VASP, VCPKMT, XYLT1, ZDHHC13
